Organism: Homo sapiens
Source: Harmonizome dataset Carcinogenome Chemical Perturbation Carcinogenicity Signatures
Set type: small molecule perturbation
Association: gene-small molecule perturbation associations by differential expression of gene following small molecule perturbation
Measurement: gene expression by L1000 assay

Increased expression (510):
HMOX1, MTHFD2, PTGS2, PCK2, TXNRD1, TP53BP2, CHAC1, AARS1, GLRX, CHIC2, TICAM1, DNAJB2, SLC1A4, TXLNA, LRP10, CEBPG, CARS1, PSAT1, ARHGEF2, ABHD4, SLC3A2, ASNS, PMAIP1, GFPT1, GARS1,
RAP1GAP, PYCR1, TRIB3, NDEL1, PHGDH, KLHL21, EIF4EBP1, LOC128125814, RGS2, STXBP1, VSIG2, WIF1, CDPF1, TERF2IP, MINDY1, YARS1, TUFT1, SLC7A11, ATF4, XPOT, SLC6A9, SPRR2B, TES, STAMBP, BLCAP,
WFS1, ST6GALNAC2, SERPINB8, POLD4, MICALL1, IL36G, INTS3, SLC1A5, CTSL, CRCT1, WARS1, ALAS1, FYN, SQSTM1, SARS1, ZCCHC8, KEAP1, FHL2, IGHMBP2, IFRD1, CANT1, SPECC1L, GCC1, NUPR1, MBD1,
PKP1, GTPBP2, KCNK1, LOC102724560, UGDH, ATF3, ZNF212, LYRM1, CAMTA2, SHMT2, UPP1, HERPUD1, SERPINB7, TSC1, IPPK, KRT16, EDN1, MARS1, GADD45B, ITPKC, ARMCX3, INPP1, USP6NL, FUT1, TMEM40,
GMEB2, ECM1, SNAP25, CSRNP2, LONP1, DUSP14, RRAGC, DAPP1, RELB, WIPI1, PPP4R1, TARS1, KRT34, NARS1, TMCC2, PHLDA3, UBAP1, NFE2L1, MAP1LC3B, GABARAPL1, BAMBI, COMP, ARHGEF5, CDSN, MLLT11,
DNAJB9, PPP1R15A, RAB11FIP1, TWF2, OXSR1, TFE3, TGM1, BSDC1, IL36RN, NUP58, SLC6A14, ABHD6, NPC1, LARP6, CEMIP2, CLDN4, BCL2L13, REEP4, SPRR1A, MAFG, SLC30A1, FBXO46, GATAD2A, ARMCX6, NFATC4,
TNIP1, PHF21A, AMOTL2, TJP1, EDEM1, FXR2, RIOK3, ACBD3, KDM4A, AEN, CHMP4B, HBEGF, RNF103, PRSS8, CLDN7, KLK5, GATA2, IST1, GAA, MISP, KRT17, IL4R, ZFAND3, PDLIM2, PPP2R5B,
ZMPSTE24, ITPKB, CALCOCO1, NOTCH1, ZBTB35, ADO, IL1A, LYPLA1-TCEA1, ARFGAP1, STC2, EPHX3, IER5, SOX4, RUSC2, KRT6B, RUNDC3A, PDGFA, TMEM268, ARPC5L, RABAC1, LOC128125822, TIMM44, LGI1, WHR1, ST3GAL5,
DSG3, CYP27B1, FSTL1, HDLBP, SEL1L3, REEP1, AP1G1, HSPA13, FGF9, INHBE, CD55, ATMIN, ZNF410, GMPPA, RALGDS, CHRNB1, NDRG4, SLC7A1, RAB3GAP1, CDC42EP1, RAB11FIP5, INPPL1, KIFC3, ATOSB, SLC35B1,
SPATA2L, IRF6, UFM1, UPF3B, SERPINB2, B4GALT4, NECTIN2, SPRR1B, DRC4, PSEN1, SKIC2, TTC4, CTAGE8, MKNK2, G0S2, LOC114841035, SPAG7, CDIPT, RAP1GAP2, WHRN, NUCB2, CCDC92, TMBIM1, PI3, PLAUR,
RBCK1, VPS4B, KRT1, BLVRB, LIMS2, ABTB2, ULBP2, PRAF2, FHIP2B, RBM6, SMG5, APOL6, OCLN, CCPG1, LOC122526780, ASS1, NLRX1, MYOD1, HECTD4, EVPL, RING1, PLEKHO2, KIF13B, ICAM1, CSRP1,
RNF220, IL22RA1, N4BP1, LCAT, BBC3, LAMB3, STX5, PROM1, TBL1X, TRIM16, STUB1, AKTIP, LYPD3, SEMA5A, TFAP2A, IRGQ, TRPM4, INAVA, FUT3, TRIM45, NRBF2, KDM6B, CLIP1, GPC1, IP6K1,
BDKRB2, COG4, CMTR1, LSR, CNKSR3, MYT1, GDPD2, HYOU1, RNF10, MYO1E, SULT2B1, IVL, MYH9, FOXO4, DERL2, YTHDC1, GADD45A, SETD1B, MPRIP, SEC61A1, SYT17, METTL22, SETD5, BRF2, SPEG,
CDC34, KLF4, IER2, CDH15, MUC13, SPINK1, SLC39A2, CLASP1, GPRIN2, TSG101, TRIM62, RNF187, CDIP1, PLA2G15, CLIC4, SLC2A10, FBXL12, MOSPD1, ACTMAP, PXDC1, RNF41, ZNF672, RND1, IRF9, IRF7,
SLC50A1, BRD2, DNAJC12, OSBPL2, SEC16A, ALOXE3, TMEM39A, CBX4, MAFF, APLNR, C6orf89, ATG2A, KRT33B, TINF2, JOSD1, CHMP1A, ERBB3, FAM53C, TPBG, CYB5R2, KRT6A, NIBAN1, WDTC1, CEACAM6, CEACAM5,
MAP2K3, ILKAP, EFS, PADI2, RABGEF1, IFI27, RHOF, NOS1AP, BEST1, SLC2A1, ULK2, VPS37B, KIF21B, METTL25B, YIPF1, PODNL1, CACFD1, IL17RA, KIAA1614, PRSS22, GABARAP, ZCCHC24, RNF39, PALLD, GRB10,
BCL2L2, SPRR3, ADAR, MACF1, KCTD15, PRSS53, HAL, TBX21, P4HA2, MKRN1, LAD1, STBD1, TAOK1, JAKMIP2, PARP6, ADGRG1, MED8, GPR137B, WBP1L, LMTK1, NBEAL2, PLEKHF1, OASL, XKR8, HLA-G,
CYB5R1, EIF1, TGIF1, CASZ1, HOXC11, LCE2B, PHKA1, PTGDS, DYNC1LI2, CCNP, SUCO, SNX11, RAB25, KDM5A, RETREG3, SLC20A1, KLC3, FICD, PLK3, FAM168B, NCBP3, CDR2L, RMC1, ZCWPW1, TNNT2,
ATXN2, CALCB, CCS, VAT1, TOR1B, MFGE8, UBE2Q1, CCL3L3, CDKN1C, STK38, GFOD1, DDX42, RLF, ENTREP1, FGF1, MTMR11, STX4, MX1, PLAGL2, FEM1C, RHBDF1, DUSP8, MAST2, PSG5, MAPK13,
R3HCC1, HAX1, NAA60, GLTP, EPHA2, LY96, ZFYVE26, EFHD1, DDA1, YPEL1, ALOX12B, GDPD3, PPP1R17, GRAMD2B, MNT, SMPD3, NCDN, CNMD, ZNF821, KHNYN, EIF1AY, PLD2, RALA, SORBS3, IL1RAPL1,
SERPINB4, ATG9A, TCHH, MZB1, TGM3, SIL1, RABEP2, LAPTM4A, REXO2, R3HDM4

Decreased expression (561):
UBE2C PSRC1 CCNB2 KIF20A S100A4 CDC20 MSMO1 TOP2A PLK1 IARS2 HSPA8 NCAPD2 HMGCS1 BZW2 TRAP1 STMN1 CCNB1 INSIG1 PSME1 NUSAP1 BIRC5 DSG2 ASPM AURKA CD320
KIFBP CDK1 SH3D19 CCNA2 DLGAP5 SMNDC1 MAD2L1 OIP5 HMMR CDCA3 KIF14 PARP1 PGM1 KIF18A NT5DC2 CYCS SPC25 PCOLCE2 ATP5PB CRYZ NEK2 DNM1L LBR AMDHD2 CDC25C
CENPA CTNNAL1 CDK4 BUB1B TTK PRCP HMGCR MNAT1 DEPDC1 CISD1 YARS2 PCNA HDAC2 ZSCAN5A NSMCE4A HSD17B11 ALDOC MRPL3 SDHB NCAPD3 POLE2 SDHAF3 EPB41L2 CENPI ITGB3BP
ADD3 CETN3 CDKN3 ANAPC1 NUP93 PSMA2 FKBP5 TSEN2 TCTN3 ELOVL6 EPHB2 CBX3 DFFB KIF11 NTHL1 PBK NUP37 PARPBP DNAJC15 NSDHL ITGAE WDR12 ARHGAP11A MYC SOAT2
ELP4 H2BC12 GTF2A2 DBF4 KIF4A RPA3 ANAPC15 SNRPA UQCR10 RSU1 ZNF274 KIAA0586 SLC37A4 GPD1L POLR3K SCARB1 TIMM9 ERCC6L ATP5PO PROS1 HSPA1A CCNF HOXA5 APEX1 SMYD2
PIMREG RACGAP1 MDH1 AIFM1 KIF23 HMGB2 APOO BORA MED21 CETN2 MRPL12 MSH2 CEP55 ABCC4 GPHN PCMT1 COQ3 HSPD1 RMND1 SLC25A5 TPX2 SMIM8 MEMO1 HS2ST1 DPYD
C1GALT1C1 TRIP13 APIP TSPAN6 ERAP2 PAK1IP1 GEMIN2 CENPF PEX3 TUBGCP4 PPA1 BLMH ZBED8 INTS13 TUBA1B NDC80 VAV3 C1QBP HMGN2 RPIA NDUFS3 CPNE3 ATG5 TSC22D3 PHB2
ZDHHC6 ECHDC1 RESF1 EBNA1BP2 GFUS SLC25A13 EID1 CENPE HSPE1 SINHCAF PCDHB11 DERA SLC25A10 MTREX HSP90AB1 PTTG1 YKT6 VPS26C LAMC1 DNM1 ECT2 TBL1XR1 LSM5 OXCT1 ATAD2
SMC4 MCM3 TIMM8A SESN1 GMNN SNRPD2 NIPSNAP2 HMGN4 CHORDC1 CCNG1 FBL SYNJ2BP FIRRM MRTO4 PDCD2 ACSL3 TACC3 PRC1 APEH AGL PECR ATP5F1C ANO10 ARHGAP15 FDFT1
H2BC9 SRSF2 DARS2 PYDC1 SPDL1 IDI1 UROS COMMD10 MAT2B COL4A1 NUP160 CENPN NTAQ1 MAPKAPK3 G3BP1 SNRNP25 BLVRA MOCS2 PLA2G2A SOCS5 PTGES3 NEIL3 DLAT PSMA3 LSM6
PPARG RBMX PGAM4 RBBP9 YEATS4 MATR3 LSM2 SMYD3 SLC38A6 B4GAT1 CS NUBPL PSMG1 KIF15 NUBP2 NDC1 SKIC8 NDRG3 B4GALT6 NOP16 WDR77 ENC1 FMNL3 EIF4E TUBGCP5
SNRPE NHP2 MBNL1 CKAP2 FXN CLNS1A TCF21 HJURP CDKAL1 UTP18 UGP2 BTBD1 XRCC6 NDUFB6 ABHD10 CCT4 DCAF6 POP5 POLG2 SYPL1 COX16 OSGEPL1 RAI1 MKI67 ZMYM1
TGFBR2 AP2M1 MTCH2 BACE2 UTRN ABCE1 MIS18A SORL1 TMX1 MRPL11 WDR3 XRCC4 LPAR6 ADSL FBXO5 NPM1 LSM3 TMSB10 TIPARP ZNF322 PLS1 SSBP2 TRMT5 RUVBL1 CHRNA5
RFC3 DDIT4 BRIX1 EXOSC5 CAND1 GRID1 TOMM22 HOXA4 PUS7 GCSH POGLUT2 PYCR3 ACP6 MYCBP PXMP4 TSFM PEX2 AURKB MCM10 CACYBP POLR2K KIF20B JPT2 THYN1 RSRP1
HADH ATXN7L1 FASTKD3 IL13RA1 ZNF557 PHTF2 NDUFAF7 DHRS3 TMEM50B XPNPEP1 QARS1 NAA10 MRPL16 FKBP3 ENY2 NUP205 DHFR VRK1 PDSS1 ATP5F1B GRWD1 RPS5 APRT TK1 EEF1E1
PRRX1 POLD1 TIMM50 MRPL39 ROS1 NASP CYP51A1 GTF3C4 ARHGDIA PRPF31 ANXA2 DDX50 NCAPH VBP1 DDX46 MPHOSPH10 MPHOSPH9 PSMB1 CALM3 TFB1M GIN1 NUP43 BID RPP30 DDX1
MTFR1 DCK PDHB DDOST DNMT1 MSMB PEX11A PPA2 TMEM14A HMGB1 MANEA GATC ACLY GLUL RNF130 TUBA1C ANKRD49 CCNH F2R TMEM243 HNRNPR TAF7 CCT2 TRIM28 MPC2
SUV39H2 SAMHD1 MRPL42 GNB1L PSMA6 UBA7 UQCRFS1 OXA1L SPON1 NME1 IPO7 GEMIN6 SNX4 CDC42EP4 APPL1 S100A3 POLM TMPO GNB1 RFC2 PIERCE1 ARL15 FASN ATP5MC3 PGK1
EXOC5 NUDT6 NDUFS4 FBXL8 SRBD1 ADH5 XRCC5 CAPRIN1 PSMC2 TAF9B PAICS HACD3 MCM4 CHEK2 MRS2 RAD51AP1 ETV1 SLIRP MAP3K5 SPA17 BUB1 FOXM1 CRIP2 FAH SHQ1
PRUNE1 NMD3 TFAM RPS21 EML4 RNASE6 RRS1 TIMM23 CLEC10A GNPDA1 BRCC3 RYK PCYOX1 EFEMP1 AIMP1 MTA2 EIPR1 TCEAL4 MCCC1 MLF1 TBL3 SDHD SUCLG2 GPSM2 RSBN1
MCM6 APOA1 MRPS7 PHB1 RNGTT COL4A2 ACSM3 KPNA2 SNX3 NIPSNAP1 FABP6 IPO8 NLRP2B UBE2N CNOT8 PRP4K ACP3 AP1B1 BCAP29 FJX1 MTAP PALS2 TMEM50A HBE1 PSME2
TMT1A PLA2G4A SLC5A6 SRP9 FARS2 TXNDC9 CKS2 KDM1A MPZL1 CDC27 NUS1 TUBGCP2 RPE TCEAL1 SPPL2A EPS8 DUSP9 HAVCR1 NSA2 GPN3 HAT1 NFYB UQCRC2 MCTS1 ENO1
LPCAT3 ATP5F1A SPAG5 ENPP2 TCTN1 EAPP ADAMTS3 CAMK4 UCHL5 IRF2 SELENOT

Set: CRCGN016_MCF10A.TP53.M_24H:A20
n-hydroxy-2-acetylamino?fluorene 33.3 um perturbation at 24 h in MCF10A.TP53.M (Carcinogenome)
